Organism: Homo sapiens
Source: CM4AI KOLF21J CRISPRi Gene Perturbation Atlas, Harmonizome

Up-regulated genes (382):
ABCB8, ABCC3, ACSL1, ACSS2, ACVR1C, ACVRL1, ADAM33, ADAMTSL1, ADAMTSL4, ADGRG3, ADORA2B, AGMAT, AHCY, AIFM2, ALKBH1, AMN1, ANKRD13B, ANKRD7, AP1G2, ASIP, ATP5PB, ATP7A, BLOC1S3, BMP6, BOLA2B,
BTN3A3, BUB1, C11orf98, C17orf100, C18orf54, C19orf73, C2orf15, C6orf141, C8orf88, CA4, CACNB3, CADM4, CALR3, CARD10, CARMIL2, CBR3, CCDC149, CCDC158, CCDC71, CCDC74A, CCT6B, CD82, CDX4, CFAP77, CFAP96,
CGREF1, CHAD, CHGB, CKAP2L, CKMT1A, CLCF1, CLCN1, CLGN, CNTN2, CNTNAP1, COMMD6, CRB2, CREB5, CRYGS, CSPG5, CYB5R3, CYGB, CYP2A13, DEDD2, DGKG, DGLUCY, DLEU7, DLG4, DNAH7, DNAJB4,
DNAJB7, DNAJC28, DOC2B, DORIP1, DPRX, DR1, DYNLT3, EBF4, ECE2, EDEM1, EEF1AKMT3, EFCAB6, EFCAB7, EFHD1, EIF2AK2, EIF4E2, ENO3, ENPP6, EP300, EPB41L3, EPHA10, ESR2, ETNK2, F3, FAM229B,
FBN3, FBP1, FBXL6, FBXO24, FBXO6, FCER1G, FCHSD1, FCRL5, FGF16, FGF20, FGF22, FGF23, FHIP2A, FICD, FJX1, FLT4, FREM3, FRMPD3, FRZB, FSIP1, GABBR2, GAS6, GHR, GNAI2, GOLGA6L10,
GPKOW, GPR87, GRM7, GSTK1, GUCY1B1, H2AC15, H2BC26, H3C2, H4C5, HARBI1, HAUS8, HCRTR2, HGSNAT, HLA-DRA, HMSD, HYAL1, ICA1L, ID4, IDUA, IFI35, IGFBP6, IGSF6, IL15RA, IPCEF1, IQUB,
IRF2BP1, ISG20, ITGB4, ITPKA, IZUMO1, JPH4, KANK3, KCND1, KCNE3, KCNK13, KCNRG, KIAA0319, KLF10, KLF11, KLHL4, KLHL5, KMT5A, KY, LGALS3, LIAT1, LIX1L, LMF2, LMLN, LMTK1, LRATD1,
LRRC58, LRRC8C, LRRC8E, MAN2B2, MAPK13, MAPKAPK2, MFSD2B, MIDEAS, MNMIP1, MNS1, MOSPD3, MROH6, MRPL33, MSS51, MXRA8, MYO3B, MYOZ1, NAA20, NACAD, NAGS, NAXD, NCAM1, NCKIPSD, NHLRC1, NOS2,
NPHS1, NPIPB11, NPTX2, NRN1, NUP214, NUSAP1, NUTM2D, OGFOD2, OPRK1, OR52A1, OR56A1, OXSR1, OXTR, PABPC5, PACRG, PAMR1, PAPLN, PAPPA2, PBOV1, PCDH10, PCDHA1, PCDHA6, PCSK2, PCYOX1L, PDIK1L,
PHKA2, PKD1L3, PKHD1L1, PLCB1, PLD2, PLEKHF1, PLEKHO2, PLPPR4, PLXDC1, PNMT, POLM, POLR2G, POMK, PPARD, PPP1R11, PRDM1, PRR4, PRSS36, PSEN2, PTK2B, PUS7, PXK, PYGM, QRICH1, QTGAL,
RAP2C, REEP6, REPS2, RGPD8, RGS16, RHBDL1, RIPPLY3, RNF128, RNF39, RPL39L, RPS6KL1, RRAGA, RRM1, S1PR3, SACK1H, SCD5, SCN1B, SDR42E2, SERP2, SERTM1, SERTM2, SFR1, SGSH, SGSM2, SH2D5,
SH2D7, SHC2, SHISA4, SIK2, SKAP1, SLC10A3, SLC13A4, SLC19A3, SLC22A4, SLC25A34, SLC27A2, SLC2A3, SLC30A10, SLC33A1, SLC35D2, SLC35F3, SLC4A11, SLC5A12, SLC9A2, SLCO1B1, SORCS2, SOX21, SOX6, SPACA6, SPARCL1,
SPDEF, SPDYE10, SPEF2, SPINDOC, SPOPL, SRSF10, SSC4D, STARD10, STK11IP, STK17A, STRIT1, SUMO3, SUPT7L, SVOPL, SYN1, SYNM, SYNPO2L, TACR3, TBC1D8B, TBCEL, TCEANC, TCF19, TCF24, TCF7, TCTN1,
TFIP11, TGFA, TGFBR3, TLCD3A, TM6SF1, TMBIM1, TMEM150A, TMEM154, TMEM269, TMEM52, TMEM54, TMEM74, TOP3B, TRABD2A, TRIM39, TRPM2, TSBP1, TSPAN4, TTC33, TUBA8, TUT1, UBE2L5, UBL4A, UBOX5, UGP2,
UHMK1, UNC80, USF1, USP2, USP27X, VPS52, WDPCP, WDR24, WDR72, WDR91, WFDC8, WSCD1, XAB2, XG, YJU2, ZBTB49, ZC3H12A, ZFHX4, ZKSCAN2, ZNF180, ZNF205, ZNF226, ZNF419, ZNF552, ZNF584,
ZNF626, ZNF772, ZNF804A, ZNF829, ZNF860, ZSCAN16, ZSWIM9

Silenced gene: PSMA3
